Organism: Homo sapiens
Source: Enrichr library LINCS L1000 Chem Pert
Set type: genes differentially expressed after treatment with a drug or compound
Resource: https://clue.io/

Up-regulated or higher (45):
ADD3 BCL6 BLVRB BST2 CDH1 CEBPD CHN1 CLEC7A CLGN CXCL13 CXCL9 DHRS2 ENPP2 FTH1 GJA1 H1-2 H2AC6 H2BC12 H2BC5 HDGFL3 HOPX HSD17B4 IDO1 IGKC IGL
KRT19 NEU1 NFKBIA NUPR1 OPN3 PIR PLBD1 PLEKHF2 PSMB10 PSMB8 RAB25 RBM47 SCPEP1 SELENOP SERPINI1 SPTSSA TMT1A TNFSF10 TOB1 TSC22D3

Down-regulated or lower (49):
- ALDH1A3 (aldehyde dehydrogenase 1 family member A3)
- CAB39 (calcium binding protein 39)
- CAV1 (caveolin 1)
- CAV2 (caveolin 2)
- CAVIN1 (caveolae associated protein 1)
- CCN1 (cellular communication network factor 1)
- CCN2 (cellular communication network factor 2)
- CCND1 (cyclin D1)
- CDC42EP3 (CDC42 effector protein 3)
- CDC45 (cell division cycle 45)
- COL4A2 (collagen type IV alpha 2 chain)
- CTNNAL1 (catenin alpha like 1)
- DLX2 (distal-less homeobox 2)
- DUSP4 (dual specificity phosphatase 4)
- EFEMP1 (EGF-like fibulin extracellular matrix protein 1)
- EIF4G1 (eukaryotic translation initiation factor 4 gamma 1)
- EIF5A (eukaryotic translation initiation factor 5A)
- FHL2 (four and a half LIM domains 2)
- FOSL1 (FOS like 1, AP-1 transcription factor subunit)
- G0S2 (G0/G1 switch 2)
- GINS2 (GINS complex subunit 2)
- GRK5 (G protein-coupled receptor kinase 5)
- HOXC10 (homeobox C10)
- HOXC6 (homeobox C6)
- HS3ST1 (heparan sulfate-glucosamine 3-sulfotransferase 1)
- IER3 (immediate early response 3)
- IGF1R (insulin like growth factor 1 receptor)
- IL6ST (interleukin 6 cytokine family signal transducer)
- INHBA (inhibin subunit beta A)
- ITGA6 (integrin subunit alpha 6)
- LAMA4 (laminin subunit alpha 4)
- MAFF (MAF bZIP transcription factor F)
- MCAM (melanoma cell adhesion molecule)
- MCM3 (minichromosome maintenance complex component 3)
- MCM6 (minichromosome maintenance complex component 6)
- MGLL (monoglyceride lipase)
- MMP7 (matrix metallopeptidase 7)
- NR2F2 (nuclear receptor subfamily 2 group F member 2)
- PCLAF (PCNA clamp associated factor)
- PHLDA2 (pleckstrin homology like domain family A member 2)
- SERPINE2 (serpin family E member 2)
- SLC43A3 (solute carrier family 43 member 3)
- SUV39H1 (SUV39H1 histone lysine methyltransferase)
- THBS1 (thrombospondin 1)
- TPM1 (tropomyosin 1)
- TPM4 (tropomyosin 4)
- TUBB2A (tubulin beta 2A class IIa)
- TUBB6 (tubulin beta 6 class V)
- TYMS (thymidylate synthetase)

Gene list: LJP005 BT20 24H-TWS-119-10
